# Genes Down-Regulated In NES144 Changed Genes In Cerebellum Of 10 Mon A39 HD Mice GSE3248

Organism: Homo sapiens
Source: Enrichr library HDSigDB Human 2021
Set type: gene signatures collected for Huntington's disease research
Resource: https://www.hdinhd.org/

Genes (31):
ALDOC, ATP2A2, ATP2A3, CALB1, CBLN1, CCDC28B, COL18A1, CRHR1, CRYM, EOMES, FAM107B, FGF7, HOMER3, IGFBP5, INPP5A, ITPR1, LINC02210-CRHR1, LTBP2, NAB2, NPTX1, NSG1, PCP4, PENK, PRKCG, PTPRM,
PVALB, RGS8, SLC1A6, TMEM119, YWHAH, ZDHHC14

Study: GSE3248
